O-Glcnacylation Age-Related Switch Mature GSE143388 1
Mus musculus, Enrichr library RNAseq Automatic GEO Signatures Mouse

Study: GSE143388
Set type: genes differentially expressed between conditions of a GEO RNA-seq study

Up-regulated or higher (250):
5031439G07Rik, Abat, Abcc5, Abhd2, Abhd4, AC149090.1, Acap3, Adgrb3, Agpat4, AI413582, Alg1, Amdhd2, Amotl1, Ankrd12, Ankrd17, Ano3, Ap3m2, Aplp2, Apoe, Arap2, Asah1, Ash1l, Asxl2, Atat1, Atosa,
Atp6ap1, Atp6v0b, Atp6v0c, Atp6v1a, Atp6v1b2, Atp6v1e1, Bbx, Bcap31, Bhlhe40, Bphl, Btg2, Camkk2, Ccs, Ccser2, Cd63, Cdh13, Cdkn1a, Cfap119, Chl1, Chn2, Ckb, Clcn7, Clic5, Colec12, Cox8b,
Cpped1, Cpq, Cpt1c, Csad, Cspg5, Ctif, Ctnnd2, Ctns, Ctsa, Ctsb, Ctsd, Ctsf, Ctsl, Dag1, Daglb, Dcxr, Dennd5a, Dgkk, Dglucy, Dolk, Dpp7, Dst, Dtna, Dusp15, Ebf1,
Egfr, Emp3, Epha5, Epha7, Ephx1, Exoc4, Fat1, Fbh1, Fbxw9, Flcn, Ftl1, Gabarap, Gdf15, Gfpt2, Gfra1, Glb1, Glmp, Gm17132, Gm3052, Gm42669, Gnpda1, Golgb1, Gpm6b, Gria3, Gria4,
Grina, Grn, Gsap, H1f2, H2ac18, H2ac25, H2bc4, H4c8, H4c9, Hagh, Hexa, Hmcn1, Hpcal1, Hsd17b7, Igf1r, Inka2, Inpp4b, Insig1, Ip6k1, Irgq, Itfg1, Kcnc1, Kcnd3, Kif1a, Kirrel3,
Lamp1, Lamp2, Ldhb, Lmcd1, Lonp2, Lrp1b, Lrrc4c, Lrrfip1, Lsamp, Ltap1, Man2b1, Map1lc3b, Map2, Mboat2, Mcoln1, Mdga2, Mdm2, Mfhas1, Mfsd1, Mmachc, Mpv17, Mpv17l2, Mpzl1, Psap, Mxd4,
Mylk, N4bp1, Ncald, Ngly1, Npc2, Os9, Parm1, Pcdh11x, Pcdh19, Pcdh9, Pcdhga8, Pcyt2, Pde1c, Peak1, Per3, Pgm2, Pgpep1, Phf20, Pid1, Pik3ip1, Pik3r3, Pitpnc1, Pkm, Plcb1, Pld1,
Plod1, Plxna2, Ppargc1a, Ppm1h, Ppp1r16b, Ppp1r9a, Ppt1, Prkn, Prmt2, Psen2, Ptgds, Ptprz1, Rab26, Rab36, Ralgds, Rasa3, Renbp, Retsat, Rev3l, Rmnd1, Rnasek, Rora, Rsrp1, S100b, Saa3,
Saraf, Selenop, Serinc1, Serpina3n, Serpine2, Sesn2, Sesn3, Slc22a17, Slc38a3, Slc3a2, Slc6a1, Slc9a7, Smox, Snapc4, Sned1, Snhg11, Sorcs1, Spon1, Stim2, Stom, Svop, Syn2, Tanc1, Tap1, Tecr,
Tef, Polk, Tlcd1, Tle2, Tm7sf2, Tmbim4, Tmeff2, Tmem175, Tmem184c, Tmem191, Tmem59, Tnfrsf21, Tnik, Tom1, Tpp1, Traf4, Tsc22d1, Uap1l1, Ube2h, Vcan, Vma12, Vps11, Washc2, Wscd1, Xlr3b

Down-regulated or lower (250):
Ercc6l, Cenpn, Bok, Kpna2, Timeless, Oip5, Shcbp1, Ube2c, Sgo1, Mki67, Rrm2, Mest, Fxyd6, Hat1, Nuf2, Exo1, Cdk1, Hnrnpdl, Pmf1, Paics, Cip2a, Aspm, Iqgap3, Ska1, Rcn1,
Ran, Myl9, Arpc4, Vrk1, Mdc1, Tedc1, Prps1, Kif22, Cct2, Gas2l3, Gap43, Ptges3, Cdca7, Ckap2l, Ak3, Ctps1, Dut, Dnajc9, Tmpo, Pimreg, E2f8, Slc1a3, Anp32e, Mcm2, Tnfaip6,
Rfc5, Abhd8, Snrpb, Fabp5, Selenoh, H2az1, Lxn, Tuba1b, Slc7a1, Fbxo5, Kif18a, Nusap1, Trip13, Lmnb1, Ranbp1, Tyms, Bora, Xtbd1, Ska2, Fignl1, Hjurp, Calb2, Rad51, Olfm2, Srsf3,
Rpa2, Rangap1, Nsg1, Hnrnpa1, Klhl23, Hmmr, Psat1, Cdca7l, Rad18, Kif11, Bub1b, Cks1b, Hnrnpa2b1, Cdca8, Pold1, Ednrb, Cenph, Shmt1, Fbln1, Prim1, Jpt2, Ddx39b, Nap1l1, Melk, Arhgap19,
Dpysl3, Tipin, Cyp39a1, Ccnf, Kif20a, Ncaph, Prc1, Myh10, Dusp6, Aurka, Paqr4, Spc25, Tubb4b, Tk1, Trim59, Prr11, Plk1, H3c15, Pcolce, Npm1, Pmp22, Skp2, Slbp, Bub1, Cdca2,
Hmgb2, Nnat, Mcm10, Fam111a, Gmnn, Hmgn2, Tubb5, Ncapg2, Ddx39a, Aurkb, Bace2, Rpl3, Lbr, Troap, Pdpn, Pbk, Depdc1a, Kif15, Prkcsh, Ung, Dhfr, HIST1H2AP, Mcm7, Arhgef39, H2ax,
Cdc45, Nasp, Mcm5, Gabra4, Col16a1, Psmc3ip, Cdc25c, Cenpw, Pold2, Nek2, Tubb2a, Ccna2, Cit, Anapc15, Tuba1c, Mcm3, Mxd3, Prpsap2, Atp5f1b, Dtl, Rbmxl1, Spc24, 2810025M15Rik, Ak2, Fndc1,
Stmn1, P4hb, Cks2, Ncapg, Olfml3, Aldoc, Tcf19, Ncapd3, Cnbp, Asf1b, Abca1, Mthfd2, Slc25a10, Uhrf1, Ncapd2, Ttk, Tpx2, Rps27a, Knstrn, Ccnb2, Cdt1, Ect2, Rtkn2, Kif2c, Hnrnph1,
Cdc25b, Rcc1, Incenp, Actb, Mad2l1, Cenpa, Emilin1, Spag5, Asns, Rbm3, Bcat1, Cdkn3, Myadm, Anln, Mcm6, Kif23, Pclaf, Ndc80, H2ac4, Cenpi, Lig1, Rfc4, Fgfr3, Cdc20, Phgdh,
Dck, Ccne2, Cenpm, Gm21596, Arhgap11a, Ccne1, Dlgap5, Ckap2, Mcm4, Rrm1, Tpm4, Cnn2, H2ac8, Fen1, Birc5, Cdca3, Atad2, Top2a, Racgap1, Tacc3, Cdk2, Chaf1b, Pofut4, Hmgb3, Ccnb1
